Gene set: Smchd1 KO mouse GSE40879 sample 1845
Species: Mus musculus
Database: Enrichr library Gene Perturbations from GEO
Study: GSE40879
Set type: genes differentially expressed after knockdown, knockout, mutation or overexpression of the named gene
Resource: http://www.ncbi.nlm.nih.gov/geo/

Up-regulated or higher (326):
1700030C10Rik, 1700048O20Rik, 2010015P12RIK, 4930426D05Rik, 6820431F20Rik, A630001G21Rik, Acy3, Adgrg3, Adgrl4, Agpat4, Aim2, Aldoa, Amotl1, Ankle1, Ankrd46, Armc3, Arrdc1, Atp10d, Atxn7, B3gnt8, Bank1, Bbs4, BC028528, BC030867, BC147527,
Bfsp2, Bnip5, Bst1, C130045I22Rik, C1d, Casp6, Cbr3, Ccn2, Cd19, Cd2, Cd274, Cd82, Cdkn1a, Cdkn1c, Cep164, Cfap141, Cfap45, Chac1, Chrnb4, Cimip2b, Cip2a, Cish, Ckb, Clcc1, Clic6,
Cmtm7, Cnbp, Coq8b, Cox6a2, Cpap, Cplx4, Cpne2, Cpt1c, Crhbp, Crmp1, Csf2ra, Csprs, Ctxn1, Cyb561a3, Cyba, Cyp4b1, Cyp4f18, D330050I16Rik, D6Mit97, Ddah2, Ddit3, Dhcr7, Diras2, Dlg3, Dlx1,
Dnaaf3, Dnase1l1, Dusp1, Dusp2, Dusp5, Dync1h1, Ebpl, Efcab9, Egfl7, Elavl2, Elovl2, Emp1, Eng, Eps8l1, Erdr1x, Evi2a, Evl, F11r, Fam186a, Fbxo4, Fgd2, Fnbp1l, Fos, Fxyd5, Fxyd6,
Gadd45g, Gal3st1, Gas7, Gbp3, Gbp7, Gdi1, Gimap1, Gm14057, Gm19590, Gm38413, Gm5089, Gm9883, Gm9902, Gm9925, Gna15, Gp2, Gpatch11, Gpc1, Gpr171, Gpr88, Grik4, Gsdmd, Gstk1, Gstp2, H2-Aa,
H2-Ab1, H2-Eb1, H2-Oa, H2ac6, H2bc8, Haghl, Hba-x, Hbb-y, Hcls1, Hdac7, Hemk1, Hoxa7, Hsh2d, Hyal3, Dap, Ifi27, Ifi27l2a, Ifit1, Igsf8, Il10ra, Il17ra, Il3ra, Irak3, Irgm2, Isl1,
Itgb7, Jun, Jund, Kcnj11, Kcnn4, Kctd12, Klhl14, Krtap3-1, Lbh, Leng1, Lgals1, Lrrn3, Lst1, Ltb, Ly6e, Ly86, Ly96, Map4k2, Med13l, Mettl21a, Mgst2, Micos10, Mir181a-1hg, Mkrn3, Mlh1,
Mmrn1, Morn2, Mpdu1, Msx1, mt-Co2, Mtcl2, Mthfsd, Mtmr7, Mvd, Myadm, Mycl, Myl10, Myo7a, N4bp3, Ndn, Nes, Nfkbiz, Nicol1, Nid2, Noxo1, Nr1d1, Nrarp, Nrep, Nxf3, Olfml2b,
Or1o3, Or2t46, Or4a39, Or4c102, Or5p52, Or5t17, Or7a40, Oscar, Pcbp3, Pcdhb20, Pcp4l1, Phf21b, Phlda1, Phospho1, Pik3ip1, Pisd-ps1, Pkp3, Pld4, Plpp3, Plpp5, Plxdc1, Pm20d1, Pnp2, Pola1, Ppp1r9b,
Prkra, Prm1, Prnp, Prss12, Ptges3l, Ptk2, Ptpdc1, Ptpn7, Qrfp, Rac2, Raet1b, Rap1gap, Rasa3, Rasgrp2, Rd3l, Rdh12, Rell1, Rgs10, Rims3, Rmnd5b, Rnase12, Rnase4, Zfp36, Rpp25, Rras2,
S100a6, S100z, Samd9l, Sbno2, Scd1, Scimp, Scin, Scn4b, Sdr42e1, Sell, Septin1, Slc12a8, Slc16a12, Slc16a7, Slc26a4, Slc28a2, Slc37a1, Slc46a3, Slc49a4, Slc52a3, Slc66a1, Slco1a1, Smoc1, Snhg17, Snhg18,
Socs3, Sorcs2, Sp140l2, Sp3, Spaca6, Speer2, Srd5a1, Szt2, Taf1c, Tap1, Tas2r137, Tbxa2r, Tespa1, Tha1, Themis2, Timd4, Timm22, Tmed3, Tmem145, Tmem255a, Tmem71, Tmem91, Tnfaip3, Tnfaip8l2, Tnk2,
Tor4a, Trim30a, Trim62, Trim68, Tspan17, Tspan32, Ube2e2, Umod, Vmn1r17, Vmn2r16, Vpreb1b, Vpreb3, Wbp1, Wdr54, Wfdc6a, Xlr4a, Zcwpw1, Zfp341, Zfp579, Zfp595, Zfp688, Zfp810, Zfp951, Zfyve16, Zmat3,
Zswim8

Down-regulated or lower (274):
1700067K01Rik, 2310058D17Rik, 4930408K08Rik, 9130020K20Rik, A630034I12Rik, Abhd14a, Abracl, Acaa2, Actn1, Acvr2b, Adamts8, Adarb1, Afp, Agpat5, Ahsg, Ahsp, Ak4, Alas2, Aldh6a1, Alkbh2, Alox5ap, Ambp, Amdhd1, Ankrd13b, Anxa3,
Apoa1, Apoa2, Apoc1, Apoc4, Apoe, Apof, Apoh, Apom, Apon, Aqp1, Arhgdig, Arl5b, Armcx1, As3mt, Asb9, Atxn1, BC061194, BC100530, Bcl2a1b, Bhlha15, C030034I22Rik, C3, Camp, Ccl5, Ccnd1,
Ccr7, Cd160, Cd3g, Cd59a, Cd6, Cd72, Cd9, Cenpv, Cep43, Cercam, Cerox1, Cfap298, Cfi, Chi3l1, Chst7, Cks1brt, Cldn10, Cldn7, Coprs, Csta2, Csta3, Cstdc4, Ctrb1, Ctsr, Ctsw,
Cyp2s1, Cysltr1, D16Ertd472e, D930048N14Rik, Dbp, Dlk1, Dll1, Dlx1as, Dsn1, Dtl, E330037I15Rik, Ear4, Ear6, Eif3j1, Elane, Epor, Evpl, Exosc5, F2, Fahd1, Fam228b, Fcer1g, Fcgbp, Fcnb, Fcrla,
Fga, Fgg, Fpr2, Frat1, Frat2, Gamt, Gdpd5, Gimap4, Gkap1, Gldc, Glul, Gm10143, Gm9, Gnptab, Gpd1l, Gsto1, Gypa, Hcfc2, Hebp1, Hgfac, Hp, Hpx, Hvcn1, Ifitm3, Ifitm6,
Ifna12, Igf2, Inhbe, Inhca, Iqcc, Itih1, Itih2, Itih3, Kdsr, Klf9, Klhdc2, Klhl21, Klhl41, Klhl9, Klrb1c, Klrd1, Kng1, Krt26, Larp1b, Lat, Lcn2, Lgals3, Ltf, Ly6c1, Lypd11,
Lyz1, Lyz2, Lzts2, Macrod1, Mafg, Mapkapk3, Max, Mcrip2, Med17, Mfsd2a, Mir17hg, Mlana, Mmp9, Mpo, Mrgprg, Mt2, Mta3, Myl12a, Nanos1, Nfe2, Ngp, Nlrc4, Nobox, Npw, Ear2,
Nr4a2, Nsun2, Or13c7, Or13c7d, Or2z8, Pcsk9, Pdcd4, Pdcl3, Pfdn1, Pigh, Pik3cb, Pitpnm1, Pkp1, Plcd3, Plin2, Prg2, Prmt5, Prtn3, Rab26os, Rangrf, Rasl10a, Rbm3, Rcl1, Retnlg, Rn18s,
Rn28s1, Rnaseh2a, Rnf220, Rrp1b, Rsph9, S100a8, S100a9, Samd15, Sema4a, Serpina1a, Serpina1b, Serpina1c, Serpina1d, Serpina1e, Serpina6, Serpinf2, Sh2d2a, Skp2, Slamf7, Slamf9, Slc25a26, Slc31a2, Slc35f2, Slc35f6, Slc39a10,
Slc40a1, Slc4a1, Smchd1, Smim13, Snapc5, Snw1, Sord, Spink1, Spp2, Srcin1, Stap1, Stfa1, Stfa2, Stfa2l1, Stk38l, Suclg2, Taf6l, Tatdn2, Tcea3, Tcp11, Tent5b, Tfb2m, Tgif1, Thbs1, Thop1,
Timmdc1, Tmcc2, Tmem178, Tmem238, Tmem252, Tmprss3, Tob1, Trf, Tspo2, Ttc27, Ttr, Tuba4a, Twf1, Ube2e1, Upf3b, Uroc1, Vtn, Wdr70, Xpo4, Yipf4, Zfp516, Zfp687, Zfp868, Zfp870
